# ZNF257

Organism: Homo sapiens
Source: CM4AI KOLF21J CRISPRi Gene Perturbation Atlas, Harmonizome

Up-regulated genes (212):
DAW1, VPS45, GSTA1, PRR35, BRD1, TGM5, STYXL2, COP1, BAHCC1, HOATZ, PAX4, TLR6, RIMS3, SCN3A, IQCF3, OTOS, ORM2, CYP3A43, HLA-DQA2, OPHN1, GLCCI1, USH2A, CPSF4L, WDR75, DMBX1,
CLIP4, STPG3, FBXO39, SNPH, PTPRH, TOR4A, ETFA, CPA5, MARCHF2, NXPE4, CHST11, CFAP126, TM4SF20, TBC1D3L, GOLGA8R, DHCR7, IL31RA, KCNC1, C13orf46, SLC7A4, KIF4B, CFDP1, DGLUCY, ADAM2, NPC1,
GBP4, TMEM191B, CYP2E1, SMIM23, SH3D19, PTGDR2, PITX1, RTF2, FAM228A, SCEL, IRF7, CDH12, ALDH8A1, SIGLECL1, SLC28A3, MSGN1, H4C12, IL6ST, ERRFI1, TRPM8, WFDC13, USP49, GPR85, ANO4, LYL1,
TPPP2, KLHL41, BCL9, ABCA9, C10orf90, LRRN4CL, FAT3, EVI2A, ZIM3, PACC1, NAPSA, CFI, TRIM60, BAIAP2L1, LOC122526780, SPI1, MLIP, LINGO1, BTBD16, ODAPH, GABRA4, VAX1, LRBA, COX4I2, TRPC5OS,
AVP, ATP13A3, YWHAZ, ZNF726, NTRK1, PTGDR, KLRF1, SCN1B, AMZ1, C1orf185, DRC7, OR2J2, GML, CD8A, SSBP2, PEAK3, ADAM21, LRRC73, ELFN1, NANOS2, FABP2, LRRC55, KLK1, FAM209A, TMEM176A,
GH1, DYTN, FCN3, CDC20B, OAS3, TCHP, SACK1F, ARL13A, PTPMT1, MT1M, PPP1R36, PDZD8, RRP8, CFAP47, DNAAF6, ZIK1, KCNH8, CIB3, IRX4, SAPCD1, BTNL8, PDK1, MAP3K1, TIPE2, ABCC12,
TCAP, OLAH, PRDM7, PTH, MYF6, NBEA, DRC1, ASPA, ISLR, SPEM1, DOP1B, SH2D4B, NT5DC4, CHI3L2, PLA1A, FEZF2, CCDC42, MCCD1, MROH6, TGM6, VN1R1, RIBC1, UBXN10, MAGEC3, APOC4,
CD53, EMX1, MYO16, MAGEB17, TEDC2, GPBAR1, NDST4, HES7, ROPN1L, CHRFAM7A, TMC3, PUM3, ZNF184, ERFE, ARHGEF35, SYMPK, GPR151, TMEM255A, LEF1, VMO1, OR2B6, GABRR1, H3-5, GPR179, EPHA10,
CCL5, SIX2, SIK1, LDHAL6B, TAF7L, FRG2C, ARMH2, SPATA16, GRIA2, NYAP2, P2RX1, LMOD2
